# CPC013 PC3 24H-BRD-K35638681-10.0

Organism: Homo sapiens
Source: Enrichr library LINCS L1000 Chem Pert
Set type: genes differentially expressed after treatment with a drug or compound
Resource: https://clue.io/

Up-regulated or higher (17):
- CASKIN2 (CASK interacting protein 2)
- DHRS12 (dehydrogenase/reductase 12)
- ART3 (ADP-ribosyltransferase 3 (inactive))
- DIPK2B (divergent protein kinase domain 2B)
- KIF18B (kinesin family member 18B)
- PLS1 (plastin 1)
- IFNGR1 (interferon gamma receptor 1)
- CASP10 (caspase 10)
- CCDC144A (coiled-coil domain containing 144A)
- KCNJ1 (potassium inwardly rectifying channel subfamily J member 1)
- BLK (BLK proto-oncogene, Src family tyrosine kinase)
- ATP6V0C (ATPase H+ transporting V0 subunit c)
- VPS26C (VPS26 endosomal protein sorting factor C)
- PTK2B (protein tyrosine kinase 2 beta)
- IGFBP1 (insulin like growth factor binding protein 1)
- ASMT (acetylserotonin O-methyltransferase)
- GPR22 (G protein-coupled receptor 22)

Down-regulated or lower (31):
- TSPAN6 (tetraspanin 6)
- LDAH (lipid droplet associated hydrolase)
- ABR (ABR activator of RhoGEF and GTPase)
- RAI14 (retinoic acid induced 14)
- PKLR (pyruvate kinase L/R)
- GABRQ (gamma-aminobutyric acid type A receptor subunit theta)
- BTD (biotinidase)
- DUSP4 (dual specificity phosphatase 4)
- RREB1 (ras responsive element binding protein 1)
- GFI1B (growth factor independent 1B transcriptional repressor)
- WASF3 (WASP family member 3)
- SOX11 (SRY-box transcription factor 11)
- COG7 (component of oligomeric golgi complex 7)
- LSR (lipolysis stimulated lipoprotein receptor)
- BZW1 (basic leucine zipper and W2 domains 1)
- NPEPL1 (aminopeptidase like 1)
- REEP4 (receptor accessory protein 4)
- AGER (advanced glycosylation end-product specific receptor)
- GRM2 (glutamate metabotropic receptor 2)
- NRAS (NRAS proto-oncogene, GTPase)
- TMCO1 (transmembrane and coiled-coil domains 1)
- CNOT4 (CCR4-NOT transcription complex subunit 4)
- RPL18 (ribosomal protein L18)
- GTSE1 (G2 and S-phase expressed 1)
- LHCGR (luteinizing hormone/choriogonadotropin receptor)
- CRCT1 (cysteine rich C-terminal 1)
- TM4SF1 (transmembrane 4 L six family member 1)
- CDC16 (cell division cycle 16)
- DUSP3 (dual specificity phosphatase 3)
- RPA1 (replication protein A1)
- INPP1 (inositol polyphosphate-1-phosphatase)
